Gene set: CPC014 VCAP 24H-ei-328-10.0
Species: Homo sapiens
Database: Enrichr library LINCS L1000 Chem Pert
Set type: genes differentially expressed after treatment with a drug or compound
Resource: https://clue.io/

Up-regulated or higher (34):
- PDHX (pyruvate dehydrogenase complex component X)
- ODR4 (odr-4 GPCR localization factor homolog)
- DAXX (death domain associated protein)
- CHIC2 (cysteine rich hydrophobic domain 2)
- CDKN2D (cyclin dependent kinase inhibitor 2D)
- SIKE1 (suppressor of IKBKE 1)
- PLS1 (plastin 1)
- SSTR3 (somatostatin receptor 3)
- ASB1 (ankyrin repeat and SOCS box containing 1)
- ARID5B (AT-rich interaction domain 5B)
- AQP1 (aquaporin 1 (Colton blood group))
- PLSCR2 (phospholipid scramblase 2)
- CCND2 (cyclin D2)
- XBP1 (X-box binding protein 1)
- OXCT1 (3-oxoacid CoA-transferase 1)
- SLC38A7 (solute carrier family 38 member 7)
- BNC2 (basonuclin zinc finger protein 2)
- IQGAP1 (IQ motif containing GTPase activating protein 1)
- AAGAB (alpha and gamma adaptin binding protein)
- PODXL (podocalyxin like)
- SLC29A1 (solute carrier family 29 member 1 (Augustine blood group))
- CCDC144A (coiled-coil domain containing 144A)
- ZNF862 (zinc finger protein 862)
- COL5A1 (collagen type V alpha 1 chain)
- PLXDC1 (plexin domain containing 1)
- APEH (acylaminoacyl-peptide hydrolase)
- AURKA (aurora kinase A)
- AKT1 (AKT serine/threonine kinase 1)
- NRF1 (nuclear respiratory factor 1)
- SLC22A1 (solute carrier family 22 member 1)
- STAT5B (signal transducer and activator of transcription 5B)
- P4HA2 (prolyl 4-hydroxylase subunit alpha 2)
- NQO2 (N-ribosyldihydronicotinamide:quinone dehydrogenase 2)
- APOE (apolipoprotein E)

Down-regulated or lower (17):
ALDH3A2, PUM2, C6orf62, GMFB, ACAT2, HNRNPA3, OGFRL1, APOOL, CPNE3, TMEM106C, GPR137, JUN, ADCY9, H2BC8, CMPK1, ZNHIT3, KIR3DL1
